Gene list: KCNJ11 knockdown 96h MCF7
Species: Homo sapiens
Database: Enrichr library L1000 Kinase and GPCR Perturbations
Set type: genes differentially expressed after knockdown, knockout, mutation or overexpression of the named gene
Resource: https://clue.io/

Up-regulated or higher (300):
AARSD1, ABHD18, ABHD6, ACAA1, ACKR5, ACOXL, ADAM3A, ADGRD2, AGAP2, AGBL3, AKAP6, ALDOA, AMELX, ANKRD26, ANKRD36BP2, ANKS1B, AOC4P, AP1B1, AP4E1, ARHGEF15, ATG10, ATP8B3, ATXN3, ATXN3L, B3GALT5,
BCO1, BTF3P11, C19orf73, C22orf46P, CABP2, CACNA1H, CACNA2D1, CACNB2, CADM1, CATR1, CDH8, CDK3, CDKL5, CDY1, CELF3, CEP295, CFAP43, CFAP68, CFD, CHRNA10, CHST5, CISD1, CLCA3P, CLGN, CNR1,
CNTN5, COLQ, CPA1, CREBL2, CRX, CRYBA1, CSNK1G1, CTNS, CUL9, CYSLTR1, DBT, DCC, DCLK1, DDIT3, DDIT4, DDR1-DT, DELEC1, DENND1A, DHX32, DIAPH2, DNAJC1, DNAJC17, DNALI1, DNASE2B, DRC3,
DRD2, DRD3, DTX3, ELL, EMX1, EPS8L1, FAM106A, FAM224A, FBXL15, FBXW11, FETUB, FGD2, FGF12, FLJ11292, FLJ13224, FOXB1, FOXD3, FSCN2, GAREM1, GCK, GCM2, GHRHR, GLP1R, GLP2R, GLRA1,
GLRA3, GML, GNRH1, GPR162, GRIA3, GRIK4, GUCA1A, GUCY2D, H3C2, H3C7, HCRTR1, HESX1, HEXA-AS1, HNRNPA3P1, HOXA2, HRH4, HTR1A, HTR4, HTR7P1, IFNA14, IFNA5, IGF1R, IGSF9B, IL18BP, INHBC,
IRF9, KCNA4, KCNH6, KCNJ2, KLHL23, KNOP1, KRTAP1-3, KRTAP4-7, KRTAP9-9, LAP3, LINC00837, LMTK1, LOC100127886, LOC100130741, LOC100131298, LOC100505870, LOC100505960, LOC1720, LOC257152, LOC57399, LOC729164, LPAL2, LRRTM4, LUC7L, MAP2K7,
MAP4K5, MAU2, MED14, MGAT3, MIP, MLLT10, MLNR, MMP24, MTM1, MYH15, MYO3A, NAA35, NAG18, NDUFAF5, NEBL, NECAB2, NEU3, NEUROG3, NIN, NMBR, NPM1, NR3C2, NRG2, NUDT7, OR2B6,
OR2F2, OR2W1, OR3A1, OR3A2, OR7E87P, P2RX2, PAFAH1B1, PAFAH2, PCDH11X, PCDH17, PCDHA6, PCDHA9, PDC, PDE6C, PGP, PGPEP1, PHF3, PIWIL1, PLA2R1, PODNL1, POGZ, POLR1HASP, POU4F3, POU6F2, PPA1,
PPME1, PPP1R2C, PPP1R3A, PPY2P, PRDM9, PRO2012, PSG3, PTGER1, PTPN1, PTPRR, QKI, RAB11FIP3, RAB13, RAD21L1, RARS2, RASAL2, RAX, RCAN2, RESF1, RFPL1, RGS17, RGS6, RIOK3, RIT2, ROBO4,
RPGRIP1L, RPL7A, RPS6KA6, SCAI, SCN8A, SEZ6L, SHANK1, SHB, SHCBP1L, SIRT7, SLC13A1, SLC1A6, SLC22A13, SLC4A10, SMG7-AS1, SMIM14, SMPD2, SP4, SPATA31F2P, SPX, SUGP1, SYCE1L, SYCP1, SYT5, TAF7L,
TAS2R3, TAS2R7, TAS2R9, TBC1D31, TBR1, TBX1, TEX41, THRB, THY1, TIGD6, TIMM50, TLE6, TLL1, TMEM132A, TMEM212, TMEM8B, TPT1P8, TREML2, TRIM15, TRIM17, TRIM3, TRPC5, TTC33, TTTY15, USH2A,
USP49, VEGFA, VEZT, VHL, VN1R1, VPS35L, VPS50, VPS53, WDR62, WNT2B, ZFP36, ZFP69B, ZNF137P, ZNF224, ZNF225, ZNF250, ZNF277, ZNF280D, ZNF355P, ZNF41, ZNF440, ZNF674, ZNF682, ZNF749, ZNF780B

Down-regulated or lower (300):
FCAR, CYP4F2, BIRC5, PSMD11, PAN2, KRT38, ATG13, SLC39A9, ZBED5, NPFFR1, ASXL1, H2BC12, PAQR3, SPP1, DPH2, ARFGAP1, SCAND2P, LBR, RUNX1, EEF1G, RNF121, KCNA2, RPS10, CCL7, SMIM8,
EMC8, PMS2P3, GALR2, RPS15A, KLHL21, PAX7, PSMB8, CYP3A43, TPX2, DEDD, TNNC1, TK1, CHRM4, PPP6R1, KSR1, NCBP2, UBE2A, ZFP37, HES2, TSLIG3A, MMP27, PCID2, PSMC1, SERBP1, PSD4,
LMNA, FERMT1, APBA3, PSMC4, TIMCC, ERH, LRCH4, ONECUT1, DRG1, BBS10, ADCK2, RFXANK, PPFIA1, PGAP6, RAB27A, NNT, RRP8, PROX1, WDR59, LRP8, CCKAR, GIT2, NUP85, PFKFB2, TTC4,
MAGEL2, DFFB, CD300C, CENPO, MCM3AP, POLD1, ZMYM2, WNT8B, PRDM16, MAP3K9, HOMER2, NDUFA9, UTY, YKT6, TYMS, KIF25, NOP56, PSME1, MPP3, NF1, DNTTIP2, HADHA, COMMD9, ZNF586, SLC35F2,
KHNYN, NUDT1, TOM1, MYH14, HDGFL3, MAPK9, BCL7B, CCZ1, PCSK7, DCAF4, SPOCK2, MC1R, HROB, EFNA2, C6orf15, USP6NL, CLASP2, TMEM109, TRIAP1, ADORA1, ZZEF1, ABCF3, POLR3F, DHX38, CBX5,
PRRG3, CLIP2, ADAMTS6, DNAJC16, CLPB, CENPA, SCN5A, SNTB1, PPIP5K1, DUSP3, NFS1, HSPA8, NPAS3, FGF17, RRP1B, ABLIM1, AP1G1, RPL9, SIPA1, PYHIN1, PNMA3, FBXL5, CLIC4, WNT6, RNF170,
FMO4, CPNE3, TICAM1, DDB1, TOMM70, RNPS1, E2F3, RBMS3, HNRNPDL, RPS24, OR1F2P, PEX13, CEBPZ, RAD51D, CCIN, LRRC75B, TENM4, FRAT1, POLG, CACNG5, RPL39L, GEMIN2, ATP9B, CYP4F8, UBE2D1,
MAN2B1, PYCR3, GET1, DRP2, PSMD2, MKRN2, RPS27, PIN1, TMEM50A, IGHG1, BMP1, BATF3, RUVBL1, ITGB5, KRT35, CHRNB1, MSL3, C2CD5, PARL, CMTM6, TCL6, WNT16, RIF1, RPL32, LYN,
MAX, NASP, IFT22, NRG1, PRKX, ERCC8, KPNA4, STAG2, SMURF1, ERCC2, BLTP2, PMS2P5, EBNA1BP2, ALG8, BZW1, DDX28, CDK5RAP1, FGF18, AGK, EDA2R, CCDC93, ADAP1, PWP1, DENND2D, THEM6,
ATP8A2, H4C13, BIN3, CD36, RUNX2, SENP5, MUSK, EXOSC4, DICER1, ALX3, KDM4D, RXYLT1, CTDP1, DIABLO, KRT37, RPS3, ZPR1P1, HLCS, RDH8, MGAT2, SFMBT1, FOSL1, PRUNE1, AGO1, FAM66D,
NUP54, FHIP2B, RFC4, TUB, AUNIP, ADAM20, SGCD, CNDP2, LONRF3, CFP, EEF1B2, SLC35F6, RPL27, ITSN2, COG4, KLHL29, ACADS, LMNB2, VASH2, MED16, RPL21, ADAM7, ZSWIM1, BLZF1, ADGRE5,
WDR83OS, TIMM13, TRIM25, REPIN1, BICRA, PURA, MADCAM1, ASMTL-AS1, MACROD1, TMPO, SPDL1, CHD1, NAALADL1, PIGC, CEND1, LRRC40, SLC5A7, GSTT4, ATRN, API5, TIA1, HSF2, BFSP2, USP4, MTA2
